# Cell-essential genes in Panc 03.27

Organism: Homo sapiens
Source: BioGRID ORCS
Library: Human CRISPR Library v.1.1 (CRISPRn, knockout, Cas9)
Format: Pool, negative selection
Genes scored: 17995
Analysis: BAGEL
Hit criterion: Score.1 (Bayes Factor) > 0.0
Study: Behan FM (2019), PMID 30971826

Genes with a Scaled Bayesian Factor (BF) greater than 0 were identified as fitness genes (hits) for this cell line in this CRISPR screen. The modified BAGEL analysis computed gene-level BFs by the sgRNAs by averaging them instead of summing them. A 5% FDR threshold was used.

Hits (1470):
RPL21, ERVW-1, RPL32, BIRC5, RPL7, RPL26, RPSA, COPB2, GINS4, PSMD12, SF3B4, SRSF3, RPS16, PCNA, PMF1-BGLAP, DTYMK, SNRPD1, RPL13, SRP19, COPS5, RPS2, IMP3, PHB1, NCBP1, LSM5,
THOC2, RPS7, RPS4X, PSMB3, INTS9, ACTR2, PPP2CA, DBR1, NSA2, SEC13, CCT3, CDK1, NUBP1, ERCC3, CCT8, RPS21, KAT8, POLR3A, ATP6V1A, COPB1, CDH1, NUP85, LSM2, IARS1, MED11,
RPS19, ATP6V1C1, YRDC, YARS1, WEE1, VPS25, VCP, UBL5, UBE2I, TYMS, TOP2A, SPC25, SNRPG, SNRPF, SNRPE, SNRPD3, SNRPA1, SMU1, SF3B5, SF3B6, SARS1, RUVBL2, RRM1, RPS8, RPS3,
RPS29, RPS28, RPS23, RPS20, RPS15, RPS12, RPS11, RPL5, RPL37A, RPL34, RPL31, RPL30, RPL3, RPL27A, RPL23, RPL18A, RPL17, RPL15, RPL12, RPA3, RPA1, RGPD6, RCC1, RAN, RAD17,
PSMB1, PSMA7, PSMA6, PSMA3, PRPF38A, PRPF19, POLR3B, POLR2F, POLR2B, POLR2A, POLD1, PLK1, PHB2, NUTF2, NSF, NPIPA5, SNU13, NEDD8, CIAO3, MIS12, MAT2A, MAD2L1, LSM3, LRR1, LCE1E,
KIF23, KIF11, HMGCS1, H2BC15, H2BC9, H2BC7, H2BC3, GINS2, GINS1, FAU, FAM86B1, ERH, EIF1AX, DYNLRB1, DTL, DNM2, DHFR, DHDDS, DARS1, CSE1L, CKAP5, CHMP2A, CDC27, CCT6A, BCL2L2-PABPN1,
AURKB, ATP6V0D1, ATP6V0C, ATP2A2, SF3B3, NSL1, CPSF3, PSMB2, NARS1, POLR2C, GPN2, SACM1L, NAA50, IPO13, EIF4A3, XRCC6, PUF60, RRN3, PSMA2, NCBP2, INTS11, RACK1, DYNC1I2, TICRR, RPA2,
MAK16, SMC5, SOD1, RPL19, TUBB, MFAP1, ARIH1, PSMD11, EEF2, RPL11, RPL8, GTPBP4, SPC24, RBM39, NUP93, ATP6V1B2, PLK4, CTDP1, PRPF31, PRELID3B, CCNK, CDC23, RPAP1, ANAPC10, PMF1,
HEATR1, RPL6, KRTAP5-10, PPWD1, NUP50, SART3, PSMD6, POLR2D, LSM7, RPS18, CTCF, WDR33, SNRNP27, PGD, SSU72, NEDD1, ATP6V1H, PAFAH1B1, DHX37, SBDS, CDT1, SNUPN, YJU2, ANAPC1, EIF3A,
SRP54, MDN1, CDC7, RPL7A, SS18L2, NPLOC4, SRSF7, ABCE1, SUPT5H, WDHD1, PCYT1A, PRELID1, ZNHIT2, CPSF2, SNRNP35, ORC6, NOP58, SNRNP200, KIF18A, RPL23A, NAPA, WDR43, EIF3B, POLR1F, SNRNP25,
USP18, BRF2, NUP88, KCMF1, HNRNPL, PSMC4, VPS28, SYMPK, RPS15A, CDC16, PPAN, SRSF1, SCAP, POLR3K, PKMYT1, EIF3D, CENPM, TANGO6, ECD, PLA2G10, EEF1A1, SRSF2, AARS1, RRP9, RPS27A,
NUP98, SMC6, SKP1, PRPF8, PSMB4, USP39, U2AF1, TBC1D3F, BUB3, SNW1, NIFK, RANGAP1, SAP30BP, EIF2S3, RACGAP1, NAT10, BANF1, CENPW, POLR2K, CARS1, PSMC3, CNOT3, NUP133, SPDL1, IGBP1,
RPS5, RAC1, ALDOA, XAB2, ACTR10, RPF2, UTP6, CSTF3, MED31, DAD1, RSL1D1, TBCB, PPIL2, DDOST, ALYREF, SLC7A5, HNRNPK, TBL3, CRNKL1, RPL36, KIN, GTF2B, PSMD3, RBMX, SUPT16H,
DDX54, RFC5, ELOC, EIF3F, CHEK1, ARPC4, KARS1, TAX1BP3, GMPPB, SMG1, PPIL4, SF3A3, CIAPIN1, VDAC1, GPN1, UBA1, NUP160, PTPN23, ABCB7, VARS1, CLP1, PPP4C, RBX1, FBXO5, GTF2E2,
MCM3AP, MED6, TSR2, PPP1R8, POP5, UBE2M, EXOSC6, SEC61A1, SPOUT1, CDK11A, RRP7A, WDR75, TUBA1B, PSMB5, COPS8, CDC42, TPX2, EIF2B4, H2BC4, CHMP6, BCL2L1, ALG1L1P, EFTUD2, SEC61G, RPS14,
GTF3C1, GNL3, LARS1, COPA, RPL38, FARSB, CFAP298, PRC1, ESPL1, UPF2, RPL10A, LUC7L3, UFD1, RPL24, PGAM4, QARS1, PRIM1, EIF2B2, PSMA5, TONSL, DUT, ATR, GSPT1, GMPS, SRBD1,
RHOQ, MED28, AP2S1, MCM2, HAUS3, SNRPD2, DHX9, CHMP7, HAUS1, PWP2, GTF2H2C, TNPO3, CDK9, TARS1, RPLP1, THOC5, NUS1, BUD23, MED20, SDE2, EFL1, ARCN1, PRPF4, SIN3A, ILF3,
RPP38, ALG11, RFC2, CDC37, GEN1, ZNG1A, NUDT21, DIMT1, POLR3F, LSM4, WDR7, TUBG1, ANAPC2, NSMCE4A, PPP1CA, HDAC3, ZWINT, PSMG4, PSMB7, TOPBP1, PRMT5, ZBTB35, EXOSC2, ATRIP, H2AB1,
HAUS7, ISCU, MTREX, MCM6, NUF2, SAE1, H2BC11, CPSF6, BCAS2, POLR2H, UBA52, NDE1, XRN2, HJURP, PDPK1, NHLRC2, GTF3C2, UXT, TUBGCP6, EPRS1, NAA15, FARSA, TSG101, H2BC13, PRPF38B,
DDX21, XRCC5, NOP56, SKIC8, COPS2, RBM17, SNAPC1, MYBBP1A, CDC45, DNAJA3, NVL, MARS1, NOP16, MCM5, PARD6B, POLR2G, TMED10, TBCD, AQR, WDR73, HAUS5, CCT7, MCPH1, POLR3C, DDX47,
RHOA, PSMD14, RABGGTB, TFRC, DYNC1H1, CDC123, NSMCE3, RPL18, UROD, TXNL4A, RPS9, RPS24, EIF3I, DDX10, CENPN, ATP6V1E1, NMD3, POLR3E, NCAPG, RINT1, TUBGCP3, GPX4, PPP2R1A, RPP14, DDX56,
TXN, TTC1, CDCA8, NSMCE2, RTF2, URI1, SF3A2, PSMC6, TTC27, SRPRA, U2AF2, RRS1, GOLGA6A, RPL13A, METTL16, PDCD7, RFC3, CPSF1, CDC20, SF1, PSMD13, POLR2I, LSM11, TRNT1, KRTAP5-11,
UTP25, CLNS1A, SPRTN, LCE2A, RCL1, H3-4, INTS4, IPO11, RPL14, TRAPPC3, TRMT112, PCBP1, NUP43, EIF2S1, UBA2, SDHC, NIP7, PPP2R2A, ZPR1, HAUS4, PSMG3, MMS22L, CHAF1B, RPLP0, SPCS3,
VPS4B, EIF3J, RRM2, EIF2S2, FECH, SSRP1, ATP6V1G1, XRN1, EIF3CL, NUP155, MBTPS1, SMC4, MZT1, UTP15, DSN1, PPP1R12A, UTP20, SMG5, MBTPS2, POLR1C, THOC3, INTS7, PCID2, PDCD11, CENPA,
RPS13, KRTAP4-11, NOL10, SAP18, POLR2L, DONSON, RIOK1, SNRPB, GTF2E1, TTK, NAA38, WDR70, CCT2, UBR4, INTS2, BCLAF1, LAS1L, PDRG1, TRIM49D1, ADAR, YKT6, NSMCE1, DCTN3, KPNB1, CRCP,
PLRG1, KRTAP9-4, FDX2, RPL7L1, RAE1, TOP3A, PSMD1, PSMC1, ACTL6A, RAD1, MED22, TUBGCP2, BUD31, WDR77, CCT4, PSMB6, HYPK, EIF1, AKIRIN2, NOL9, PDCD2, ZNF705D, EXOSC3, RPLP2, DKC1,
RPL27, PPIA, NRF1, UBB, MED17, HAUS8, H2AC14, YPEL5, POLR2E, DDX18, RSL24D1, IDH3A, DPAGT1, COPS4, LIMS4, CENPK, RPL22, PPP1CB, RRP12, RUVBL1, PFDN2, FDPS, INTS3, RPL36A, AMD1,
ANKLE2, ATP6AP1, DDX20, MED4, SENP6, MYC, CENPE, ARL2, GAK, AHCTF1, BRF1, USP5, PSMD2, KANSL2, WDR12, CCNA2, LTV1, WDR18, CAPZB, GPS1, CDC73, CEBPZ, ATXN10, TCEAL7, DEFB114,
GARS1, EIF3G, DCTN6, PSMA4, HTATSF1, SFPQ, EIF2B3, SUPT6H, NUDC, DHX15, SMNDC1, H3C14, CCDC144A, RNGTT, GGPS1, ZMAT2, VPS37A, LSM10, PGGT1B, EIF4E, ANAPC4, GUK1, HINFP, DDB1, CDC5L,
ENY2, NAA20, PPP1R10, DBF4, MED30, PES1, ZNF207, FBXO42, LCMT1, NOL6, NUP107, KATNB1, SRP9, PREB, EFR3A, NRDE2, LONP1, MYH9, ARPC3, POLR1B, RNPS1, CRCT1, LYRM4, NOC2L, WDR74,
RFC4, DHFR2, TRAPPC11, SKA1, EXOSC4, ERCC2, WARS1, SMC3, SNRPB2, AKR1B15, TIPARP, TRRAP, STX18, ALG2, RIC1, NUP214, PISD, BUB1, HARS1, SGO1, NOPCHAP1, PPP1R11, TUBA1C, RPS6, PSMA1,
POLE2, KRTAP5-6, H2AC16, NXF1, RHEB, RBM14, UTP11, TSR1, ATP6AP2, SF3A1, RNF113A, ACTG1, RIOK2, POLE, CENPC, ALG1, KRTAP5-8, DHX16, UPF1, TSLIG1, SNRNP70, UTP4, CCT5, LIMS3, GGTLC2,
EIF2B5, SEH1L, MIS18A, TBP, CDC26, RNF4, CFAP20, METTL14, HAUS2, MPHOSPH10, TBCA, SRP68, IMP4, TRAPPC8, SUPT4H1, KDF1, SLC9B1, PSMG1, CCNH, EXOSC7, H3C13, P2RY6, PAK1IP1, PRPF18, NFS1,
ISG20L2, COPE, ILF2, PFDN6, GRPEL1, H2BC6, NRBP1, ERCC6-PGBD3, TTC19, SF3B1, KIF4A, RPS10, RBM19, SDAD1, GNL3L, LYZL2, RARS1, SNAPC2, RAB10, COPZ1, TIMELESS, SDHB, USPL1, UBE2N, LCE1A,
TARDBP, DHX8, EIF5A, TIMM9, CAB39, RPAP3, TAF1C, MAX, MTBP, EGFR, SASS6, NPAT, CBX3, MT1E, ACTR1A, SMC1A, OIP5, DHX36, POP4, PWP1, BRIX1, MED27, DCTN5, ATP6V1D, MCM10,
SLC25A3, SLC35B1, RPF1, EIF3E, NGDN, TPRKB, THAP1, LTO1, CACTIN, ZNF429, EIF5AL1, HNRNPC, 729574, EXOC1, GEMIN5, PSMD7, ALG10B, GPKOW, DNAJC17, ACTB, ABCF1, INO80B, KRTAP5-3, KANSL3, NUP62,
HUS1, PCBP2, DDX41, EEF2KMT, POMP, WDR3, SNAPC3, TOP1, ACVR2A, IFITM3, NUDT4, SMG6, MEPCE, TP53RK, RRP15, AP2M1, ECT2, ATP1A1, TRAPPC1, CSNK2B, GTF2IRD2B, RNF123, SF3B2, U2SURP, TMA7,
FBL, ATP6V1F, NOP10, NAA10, NDC80, PNO1, GPN3, EIF4E2, GPHRA, MCRS1, RBBP5, WDR26, PRAMEF5, TOR1AIP2, METAP1, GRB2, PPP1R7, H2BC8, ELL, POLR1A, STRAP, CIP2A, GTF2A2, CMTR1, DEFB129,
RBBP6, RPP30, NFYB, KDM8, CRKL, HMGCR, MOB4, LCE1F, PHAX, RRP1, ZCCHC9, POLA1, CFLAR, RPS25, SBNO1, RMP64, KNTC1, TCP1, MED18, RPL35, KRTAP4-4, MCM7, SLU7, AFG3L2, PPP1R2,
RAD21, KRR1, DDX23, CCDC144NL, TUT1, SRCAP, EIF3C, TRIP13, UBTF, GBF1, INTS10, NOM1, EAPP, NCKAP1, ADSL, TAF1B, RBMX2, VCY, ZNF407, CLSPN, EXOSC9, UBE2S, H2BC5, ARPC2, ZBTB11,
HGS, DNAJB13, EWSR1, UGT1A6, LSM6, WDR36, LDHA, BMS1, SCGB2A2, GEMIN6, NLE1, SUDS3, SNRPC, YBX1, NUBP2, CIAO2B, TIMM13, FADD, UQCRH, LGALS9, TRAPPC5, SLC39A7, GTF2F2, MT1B, PYROXD1,
H2AC6, BOP1, EIF6, DDX52, ESF1, RNMT, SNF8, THOC1, YAE1, CCAR1, ORC1, TRAPPC2, GGTLC1, NOL7, TPR, H2AC15, BRAT1, MAD2L2, OTOP1, UBAP1, TXNL4B, RPAP2, COPG1, FSAF1, NOP14,
F11R, CINP, CSTF1, EXOSC5, DUXA, VPS18, ELAC2, SEM1, MAEA, TBCE, SRRM1, NDOR1, RNF103-CHMP3, TMA16, ANAPC11, H3C1, GOSR2, FAM32A, KRTAP21-1, AP1S2, PRPF6, LYRM2, CUL3, LARP1B, ADSS2,
SYS1, ANAPC5, PRAMEF6, H2BC21, EIF4A1, RPN2, ABT1, MAGOH, HMGA1, UTP23, CDK7, NUP205, FNTA, SCFD1, KRTAP5-1, AK6, RPS19BP1, UBE2D3, NCAPH, HSPA9, CLTC, NUP188, EIF5, PNN, CHAF1A,
UCHL5, ZNF143, NKAP, WDR25, MTHFD1, NDUFAB1, RFK, URB1, MCM3, CWC22, HSP90B1, COX7B, ZNF705G, DENR, SETD1A, CKS2, MED21, MRGPRD, SLC7A6OS, INTS6, GTF2F1, RBM22, PRDX3, DCTN2, RPL4,
UROS, TAF1D, SRPRB, TTI1, ARMC7, ALG14, RNASEK, RAMAC, EXOSC8, CTNND1, POP1, RPP21, PDS5A, EMC7, WBP1, PAAF1, WDR5, NHP2, IFNL2, LCE2C, EMC3, HAUS6, TUBD1, GNL2, CHERP,
LIN52, CDC40, THRAP3, CENPL, PIGC, UBE2C, LLPH, SLC7A1, PFAS, SUGP1, SYT15, LCE2D, UBE2H, ZNF559-ZNF177, DGCR6, TGS1, FIP1L1, VPS53, SMARCE1, MRPL48, PLGLB2, DNAJC8, EAF1, CENPS, ACTR6,
KRTAP19-6, BYSL, SMG7, MTOR, UBE2W, NFYC, HCFC1, KPNA4, FMC1-LUC7L2, MRTO4, TPT1, ACLY, GRK2, ICE1, RPL35A, RPE, UBE2V1, ELP3, RBM8A, ZNG1C, POTEJ, POP7, GTF3C3, NOP9, DDX46,
ATF4, RBMXL1, COXFA4, RTEL1, PRMT1, EIF3M, ZMAT5, RBM42, NOC4L, STIL, BARD1, ATP6V0B, TNPO1, IDI1, PSMG2, PKIG, AGRP, MSTO1, PTPN20, DDX27, H4C11, LAMTOR3, IPO7, RELA, LETM1,
PTPN11, PDCL, PHF5A, AKTIP, PABPN1, TAF7, KRT81, FAM86C1P, DIS3, BUB1B, PAM16, TSHB, H2AC17, CELSR2, HNRNPU, UFC1, CCNC, RPAIN, GTF2IRD2, GOLGA8M, ANP32B, PIGK, ELP5, CERS2, NUP153,
INO80, TMEM123, SLBP, EPHA10, TIPIN, MT1H, NADK, CENPI, SMC2, EXOC3, TUBE1, RGPD2, DDX59, KCNJ9, RAB6A, PTMA, TPTE2, FAAP24, HEPN1, PKM, PAXBP1, BAP1, DEXI, FBXW11, GEMIN8,
PIK3C3, EIF5B, ZNF486, MED29, SRFBP1, TCOF1, TAX1BP1, RTTN, PELP1, POLE3, DLST, PPP4R2, PARN, DDX51, PGAM1, UBE3D, TFDP1, INTS15, EOGT, RNPC3, ZC3H8, C22orf46P, DNAJB6, MST1, USP17L10,
RABGGTA, BRI3, SPNS1, PRAC1, VMP1, CDC6, ATP5F1A, NOP53, GTF3C5, VNN2, NAPG, NDUFB3, TINF2, CHMP3, NT5C3A, FAM25A, ARL4A, GTF3C4, CHORDC1, E2F6, ZNF335, PTDSS1, KNL1, DROSHA, RTF1,
GINS3, IK, TTI2, GEMIN4, URB2, DPH3, FAM133B, TIAL1, PHF10, TAF12, TMEM242, C14orf39, HNRNPH1, FNBP4, PSMC2, POLR1H, ARF4, CHCHD4, MEMO1, MCM4, NOB1, NXF2, BRD4, CPOX, BANP,
H2AJ, RB1CC1, WDR82, INTS1, GRWD1, H2BC12, EXOC5, NUFIP1, KRTAP9-6, GTF2H1, EGR2, TBCC, MUC20, PC, RBM25, SNAP23, RASGRP2, MED10, CDRT15, RNF11, PMPCA, TOMM22, RAD51, LST1, LIMS1,
CRIPT, PRPF40A, SNAPC4, TIMCC, XPO1, DDX24, DNAJC9, DEF8, NCAPD2, UBE2NL, DSCR4, ZNF559, ZNF543, SRRT, UBE2D2, ZNF284, FCF1, FAM168A, ACIN1, USP36, LGSN, SLC25A5, ZNF593, ARHGAP11A, SRSF10,
GAB4, PPIAL4G, DGCR8, TRPM7, GCLM, CBLL1, PTTG1, TXNDC12, NPM1, SPRR1B, CD3D, RPL26L1, DR1, RAP1B, LIN9, CPSF4, KRTAP5-5, CXADR, CCNB1, SMS, DCTN1, MYO15A, POTEI, SYF2, ACTR8,
SHLD2, RPGRIP1L, ALG6, CCDC38, CEP170B, RGP1, ARGLU1, CCDC59, NACA, GTF2H2, ANGPTL5, INTS12, AURKA, EPOP, GEMIN7, RBSN, TUBG2, BUD13, GPR61, UBE2L3, DDX49, CENPT, SIGLEC11, NUP54, DMAP1,
TPI1, VDAC3, HIKESHI, RNF13, BDH2, TFEC, CCNL1, SLC44A3, EIF1AY, ZNHIT6, GPR137, CRIPTO, BBS5, BNIP1, GRAMD1C, KRTAP4-7, IGLON5, SNX25, TCERG1, KMT5B

Cells: Panc 03.27 (Cancer Cell Line)
Setup: Timecourse, 14 Days
Phenotype: cell proliferation
